CHRM3 knockdown 96h A375
Homo sapiens, Enrichr library L1000 Kinase and GPCR Perturbations

Set type: genes differentially expressed after knockdown, knockout, mutation or overexpression of the named gene
Resource: https://clue.io/

Up-regulated or higher (300):
AAK1, AANAT, ABCD2, ACKR2, ADAM10, ADAM22, ADGRB3, ADGRG3, ADGRV1, AGFG2, AKAP13, AKAP8L, ANKS1B, ANP32CP, ARHGEF12, ASB7, ASCL3, ASMT, ATXN3, ATXN7L1, AVPR1A, AZI2, BAIAP2L2, BCL2L10, BFSP2,
BLTP3B, BPESC1, BPY2, BRAP, BRSK2, C1QL1, C22orf46P, C2CD2L, C5AR2, CABP5, CACNA1G, CACNG2, CADPS, CASS4, CCDC30, CCR4, CDC14A, CDH20, CDH3, CEACAM3, CEACAM4, CEBPA, CHRNB4, CIRSR, COL11A2,
COPE, CPLANE1, CRX, CSNK1G1, CST8, CSTF2T, CYLD, CYP2R1, DBT, DCHS2, DDX52, DGKB, DGKE, DNASE2B, DOP1B, DRD2, DRD3, DST, DSTYK, DTNB, EDN2, EFR3B, ELK4, EP300, ERICH1,
EVI5, EYA3, FAM163A, FAM224A, FAM76A, FBXO22, FGF17, FGF23, FLJ20712, GABRA3, GABRG3, GCGR, GDF11, GDNF, GEMIN7, GHR, GLE1, GNAT2, GOLGA1, GPR52, GPR6, GPR85, H2AC13, H2AC15, H2AC16,
H2AC17, H2AC4, H2BC17, H2BC3, H3C1, H3C8, H4C13, H4C2, HCN4, HERC6, HFE, HIF3A, HOXA2, HOXA6, HRH4, HS3ST3B1, HTR1A, HTR1D, IFNA1, IFNA2, IFNA6, IFT22, IGHMBP2, IL4, ILRUN,
INKA2, ISG20L2, ITGB1, KCNAB3, KCNH1, KCNH6, KCNQ2, KIAA0408, KIF25-AS1, KLHL20, KLHL35, KNL1, KRT12, LAMTOR2, LDHAL6B, LINC01565, LOC100130331, LOC100130741, LOC100287483, LOC100294145, LOC100506571, LOC100507164, LOC100507284, LOC284244, LOC389906,
LOC51145, LOC646934, LOC647070, LOXL3, LPAR4, LRAT, MAGEC3, MAGIX, MAPKAPK5, MAPKAPK5-AS1, MATN4, MCF2, MCF2L2, MED18, MED25, MIA3, MINDY2, MIP, MS4A5, MSH3, MTF1, MTNR1A, MTOR, MTRF1L, MYO3A,
NACA2, NCBP1, NEU2, NEURL1, NEUROD4, NOX3, NPHP1, NPHS1, NPPC, NRF1, NRL, NUDT7, OBP2A, OCLM, OPRK1, OPRM1, OR11A1, OR12D2, OR2B2, OR2F1, OR7A10, OSGIN2, OSM, OTOF, PADI4,
PAX4, PCDH11Y, PCYT1B, PDCL, PDE10A, PDE12, PDE1B, PDE3A, PDE6H, PEX1, PHAF1, PIK3R4, PKDREJ, PKNOX1, PLEKHA8P1, PMS2P4, POLR2A, PPEF2, PPIAL4A, PPP4R4, PRKG2, PRO2964, PROP1, PSTPIP1, PTPN22,
R3HCC1L, RAB28, RAPGEFL1, RARS2, RBM48, RFX3, RNF10, RNF40, RNGTT, RORB, RPS24, RRP8, RUNX2, SAG, SCRN3, SDHB, SHANK2, SLC14A2, SLC35F5, SLC4A10, SLC8A1, SLC9A1, SMURF1, SOCS7, SP4,
SSTR1, ST20, ST3GAL2, ST8SIA3, STIMATE, STXBP5L, SUGP1, SURF2, SUV39H1, SYNJ1, SYT12, TAF12, TAS2R4, TBC1D2B, TBX21, TCAF1, TDRD1, TECPR2, THRA, TNP2, TNR, TRAV8-3, TRPC2, TRPC3, TSKS,
TTF1, UCP1, UNC5C, UPK2, USH2A, VPS13B, VPS53, WIPF2, WT1-AS, WWP2, ZBTB7A, ZCCHC10, ZIC4, ZKSCAN5, ZKSCAN8, ZNF208, ZNF355P, ZNF391, ZNF484, ZNF549, ZNF609, ZNF688, ZNF79, ZSCAN32, ZZEF1

Down-regulated or lower (300):
ABCD4, ABHD10, ACSS3, ADAMTS8, ADIPOR2, ADRA1A, AKAP17A, AKAP6, ALG3, ALOX12B, ALX4, ANGPT4, ANKRD53, APC2, APOL5, ARFRP1, ARHGEF4, ATP1B4, AURKA, AVP, B4GALT7, B9D1, BDH1, BICDL1, BIRC5,
BLMH, BLVRA, BPNT1, BUB1, C3orf36, C8A, CACNA1S, CACNB1, CACNG1, CACNG5, CAPN10, CASZ1, CCDC33, CCL16, CCT8, CD7, CDC16, CDK5R1, CDKL5, CDKN2A-AS1, CDX4, CEBPZ, CEMP1, CFAP410, CHKB,
CHRNA4, CHRNB3, CIITA, CNTN6, COL19A1, COPS7B, CRACDL, CREBZF, CRYGA, CRYGB, CTAGE11P, CYSLTR1, DCAF4, DCLK2, DELE1, DFFB, DHRS7, DIAPH2-AS1, DNPEP, DPF3, DRG2, DVL3, E2F4, EDA, EFEMP2,
EIF2B5, ELOA2, ELP1, EMC9, ENTPD2, ENTPD5, EPB41L4A-DT, EPHA5, EPO, EXOC7, EXOSC1, FAM182B, FAM90A1, FBXO24, FGF8, FGFR4, FOXC2, FRMD8, GAS8-AS1, GCKR, GET1, GFOD2, GGTLC2, GJA9, GLRX,
GPC1, GPR137, GPR176, GPR4, GTF3C2, GTPBP10, GTPBP8, GUCA1B, H1-1, H2AX, HACL2, HGFAC, HOXD12, HTR6, HTR7P1, IBTK, IKBKG, INCENP, INSL5, INSRR, IRS4, ITSN2, JHY, JRK, KANK3,
KATNA1, KCNC4, KCNQ4, KCTD2, KIAA0087, KIAA0509, KIF24, KLF12, KLK14, LAMB2, LAMB4, LINC00588, LINC01587, LOC220077, LOC257152, LOC441601, LOC79999, LPAL2, LRRC41, LRRC75B, LYRM9, MAG, MAPK8IP1, MASP1, MBL1P,
MCHR1, MEN1, METTL17, MMRN2, MSH4, MTERF3, MTHFR, MTMR1, MTNAP1, MTNR1B, MTSS2, MUL1, MVK, MYH15, NAGLU, NECTIN1, NFRKB, NGDN, NISCH, NMUR1, NOP14-AS1, NOS3, NPAS3, NPR2, NR2E3,
NR2F6, NRDC, NUDT18, NUP85, NXPH3, OCM2, OGFR, ONECUT1, OR10J1, OR3A2, OSBPL7, OTOR, P2RX6, PAPOLB, PARP2, PART1, PAX7, PCDHGA11, PCDHGB6, PCID2, PCMT1, PCNA, PCYT1A, PHEX, PHLDB1,
PITX3, PIWIL2, PLA2G2E, PLA2G5, PNKP, POLG2, POU6F1, PPP1R2C, PPP2R1B, PPY2P, PSKH1, PSRC1, PTPN21, PUM2, QTMAN, RAPSN, RARG, RASA3, RBBP9, RECQL5, RGR, RHPN1-AS1, RIMS1, RMND5B, ROM1,
RPE, RPL10, RPL23AP53, RPL30, RPL32, RPL35A, RPL41, RPLP1, RPS15A, RPS18, RPS19, RPS29, RPS3, RPS3A, RTEL1, RTN4, RUFY3, S100A6, SARDH, SDR39U1, SEMA3D, SGCD, SGCG, SGTA, SHBG,
SIGLEC7, SIM1, SLC12A4, SLC1A7, SLC25A4, SLC25A42, SLC25A46, SLC35F6, SLC5A5, SMG7-AS1, SNCG, SOX1, SPR, SQSTM1, ST7L, SULT4A1, TAF4, TAFAZZIN, TBC1D29P, TBR1, TCF3, TEDAR, TEX261, THEM6, THOC5,
TM9SF1, TMEM109, TMEM177, TNNI3K, TPT1, TRADD, TRBV10-2, TTC31, TXNRD2, UBC, UMPS, UNC93A, USP49, WNT8B, XCR1, XYLB, YIF1B, ZNF16, ZNF205-AS1, ZNF221, ZNF235, ZNF384, ZNF440, ZNF671, ZP2
